Organism: Homo sapiens
Source: Enrichr library LINCS L1000 Chem Pert
Set type: genes differentially expressed after treatment with a drug or compound
Resource: https://clue.io/

Up-regulated or higher (48):
- ABCE1 (ATP binding cassette subfamily E member 1)
- ACAA2 (acetyl-CoA acyltransferase 2)
- ACYP2 (acylphosphatase 2)
- ADCY2 (adenylate cyclase 2)
- ADH5 (alcohol dehydrogenase 5 (class III), chi polypeptide)
- AKR1B1 (aldo-keto reductase family 1 member B)
- ALOX5AP (arachidonate 5-lipoxygenase activating protein)
- AMACR (alpha-methylacyl-CoA racemase)
- ARHGAP25 (Rho GTPase activating protein 25)
- ARSD (arylsulfatase D)
- BCL7A (BAF chromatin remodeling complex subunit BCL7A)
- BHLHE40 (basic helix-loop-helix family member e40)
- CACYBP (calcyclin binding protein)
- CARMIL1 (capping protein regulator and myosin 1 linker 1)
- CASP10 (caspase 10)
- CDC45 (cell division cycle 45)
- COMMD8 (COMM domain containing 8)
- COPZ1 (coat protein complex I subunit zeta 1)
- COQ8A (coenzyme Q8A)
- CTBP2 (C-terminal binding protein 2)
- DLEC1 (DLEC1 cilia and flagella associated protein)
- DLK2 (delta like non-canonical Notch ligand 2)
- ERBB3 (erb-b2 receptor tyrosine kinase 3)
- FOXG1 (forkhead box G1)
- GDPD5 (glycerophosphodiester phosphodiesterase domain containing 5)
- GZMK (granzyme K)
- HES1 (hes family bHLH transcription factor 1)
- HNRNPAB (heterogeneous nuclear ribonucleoprotein A/B)
- HOMER2 (homer scaffold protein 2)
- IDH3A (isocitrate dehydrogenase (NAD(+)) 3 catalytic subunit alpha)
- JPT2 (Jupiter microtubule associated homolog 2)
- MCM3 (minichromosome maintenance complex component 3)
- MVB12B (multivesicular body subunit 12B)
- NABP1 (nucleic acid binding protein 1)
- NPHP4 (nephrocystin 4)
- NRSN2 (neurensin 2)
- NRTN (neurturin)
- P2RY14 (purinergic receptor P2Y14)
- P2RY2 (purinergic receptor P2Y2)
- PDE4DIP (phosphodiesterase 4D interacting protein)
- POLD4 (DNA polymerase delta 4, accessory subunit)
- RAB11FIP2 (RAB11 family interacting protein 2)
- RBCK1 (RANBP2-type and C3HC4-type zinc finger containing 1)
- SH3BP5 (SH3 domain binding protein 5)
- SLC27A3 (solute carrier family 27 member 3)
- TACC2 (transforming acidic coiled-coil containing protein 2)
- TCF12 (transcription factor 12)
- TSPAN3 (tetraspanin 3)

Down-regulated or lower (42):
PAIP1, CCDC6, ARIH2, EIF4B, ING1, SNTB2, SEC61A2, CHAC1, DYNLL1, KLHDC8A, CDC14B, IGHM, CHD3, AAK1, ST6GAL1, DNTTIP2, INF2, NRG1, NSUN6, RELB, PGM5, MYDGF, GAPDH, AOX1, CBLB,
MEAK7, ALG8, DSP, FASTKD5, CDC42, PGRMC1, DPT, DNAH17, ARAP2, BABAM2, PRDX6, DNAH3, MSX1, ELK4, JAG2, DICER1, MAPKBP1

Set: CPC018 MCF7 6H-mebendazole-10.0
